Set: Pioglitazone-1500 mg/kg in Corn Oil-Rat-Heart-5d
Species: Rattus norvegicus
Database: Enrichr library DrugMatrix
Set type: genes differentially expressed in rat or human cells and tissues after a compound
Resource: https://ntp.niehs.nih.gov/drugmatrix/

Up-regulated or higher (322):
Abcc1, Abcf1, Acaa2, Acads, Acox1, Acsl1, Actr10, Adam15, Adamtsl4, Adprhl1, Aifm1, Ak3, Akap12, Akr1a1, Akr1b1, Akt1, Aldh3a2, Aldh6a1, Amfr, Anxa5, Araf, Arf4, Arf5, Arl1, Asah1,
Atp1b1, Atp5f1a, Atp5mc1, Atp5mc2, Atp5pb, Atp5po, Atp6v1c1, Bckdk, Bhlhe41, Bola3, Bri3, Btf3, Bzw1, C17h6orf62-ps1, C1qc, Calm2, Calm3, Canx, Cavin1, Cavin3, Ccdc80, Cd36, Cd63, Cdc42, Cdh13,
Cdv3l1, Cidea, Cisd1, Ckm, Clic4, Clk4, Clu, Col4a1, Copb2, Coq9, Cox5a, Cox7a2l, Cox7b, Cpd, Cpt2, Cryab, Csde1, Csrp3, Cstb, Ctbp1, Ctla2a, Cxcl9, Cyb5b, Cycs, Cyp4b1,
Cyp4f6, Dab2ip, Dctn5, Ddx6, Dgat2, Dhdds, Dhrs11, Dhrs7c, Dlat, Dsp, Dusp7, Echs1, Ednrb, Ehd4, Eif2s1, Eif4ebp1, Ephx1, Faap24, Fabp4, Fam76a, Fbxo11, Fgl2, Fhl1, Fth1, Furin,
Fyttd1, Gabarap, Gadd45a, Gask1b, Gda, Gdi2, Git1, Glul, Gmpr, Gnpat, Gpc1, Gpcpd1, Gpihbp1, Grn, Grpel1, Gstp1, Guk1, Gyg1, Hand1, Hbp1, Hcfc1r1, Herpud1, Hibadh, Higd2a, Hmga2,
Hnrnpa1, Hnrnpf, Hnrnpk, Hprt1, Hsf1, Hspb6, Hspb8, Hspe1, Ibsp, Ifngr1, Ift43, Inpp5a, Irf7, Itgb1, Ivns1abp, Jade1, Jup, Kansl3, Kcnk3, Kcnt1, Klf15, Lamb2, Lamtor1, Larp4b, Ldb3,
Ldha, Lmcd1, LOC100910973, LOC690109, Ltbp4, Macrod1, Maf1, Map1a, Map2k1, Map3k12, Mccc1, Mcrip2, Mgat3, Mgll, Mims1, Mmp14, Mpst, Mrfap1, Mrpl30, Mtus1, Mybpc3, Myh9, Mypn, Ndrg4, Ndufa3,
Ndufb10, Ndufb5, Nedd4, Nedd8, Nit2, Nlgn2, Nnt, Nploc4, Npm1, Nptxr, Nr1d2, Oas1k, Obscn, P4hb, Parm1, Pccb, Pcmtd2, Pcyt1a, Pde4dip, Pdia3, Pdk1, Pdk2, Pdlim5, Pdp1, Pecr,
Pfdn5, Pfkm, Phldb1, Phospho1, Phpt1, Pik3ip1, Pitrm1, Pklr, Plcg1, Plec, Plpp3, Pola2, Polr2f, Postn, Ppfibp1, Ppif, Ppm1a, Ppm1b, Ppp1cb, Ppp1r18, Ppp2ca, Ppp2r1b, Prdx2, Prkaa2, Prkab1,
Psma1, Psma5, Psma6, Psme1, Ptgr1, Pth2r, Rab6a, Rack1, Ramp2, Rangrf, Rapgef5, Rbis, Rbm3, Rcan2, RGD1564906, Rnf114, Rpl10, Rpl39, Rpl6, Rps10, Rps15, Rpsa, Samm50, Sccpdh, Sctr,
Sec31a, Selenow, Sert1, Sesn1, Sgta, Shank3, Slain2, Slc12a7, Slc16a1, Slc25a3, Slc25a4, Slc2a4, Slc4a3, Slc6a8, Slco2b1, Smad5, Smtn, Snn, Snrk, Snrpb, Snx3, Snx33, Sod1, Sorbs1, Sox18,
Sparc, Sptbn1, Srsf11, Srsf5, Sulf2, Sult1a1, Swi5, Synj2, Tacr1, Tcp1, Tcp11l2, Tfam, Timm10, Timm8a1, Timp4, Tln1, Tmem14c, Tmem223, Tmem50b, Tmem82, Tmod1, Tmt1a, Tob2, Tpt1, Tram1,
Trim35, Trim63, Trim72, Tsc22d1, Tsc22d3, Tubb4b, Txnip, Tyrobp, Uap1l1, Ube2b, Uckl1, Urod, Usp2, Usp28, Usp5, Vdac2, Vegfb, Vps25, Wbp1l, Wbp2, Wipf3, Wsb2

Down-regulated or lower (278):
Abra, Acadl, Acadvl, Acat1, Acp6, Acta1, Acta2, Actn2, Adamts1, Adora3, Agl, Auh, Akap17a, Akr1c14, Alas1, Anapc11, Anapc5, Ankrd13c, Apln, Apoo, Arhgap21, Arid2, Arl2bp, Atf3, Atp5f1c,
Atp5mc3, Atp5mf, Baat, Banf1, Bmal1, Btg2, Casq1, Cav1, Cavin2, Ccn2, Cd74, Cdkn1a, Chchd3, Chordc1, Chpt1, Cisd3, Clic2, Coa5, Col4a5, Col5a3, Col6a3, Commd9, Cops9, Copz2, Cox10,
Cox6a2, Cox8b, Crat, Cs, Ctsh, Cul3, Cxcl12, Cyp26b1, Depp1, Dlc1, Dmac1, Dnaaf9, Doc2g, Dot1l, Dyrk2, Efr3a, Egln1, Egln3, Egr1, Ehd1, Ehd2, Eln, Emc2, Enpep, Ephx2,
Etfb, Fahd2a, Fblim1, Fbxw11, Fhl2, Fitm2, Flna, Fmc1, Fos, G0s2, Gbe1, Gclm, Gja1, Glod5, Habp4, Hadh, Hadhb, Hccs, Hdac5, Hdip1, Hhatl, HIAT1, Hikeshi, Hmgn1, Hnrnpm,
Hopx, Hrc, Hrg, Hspa5, Hspa8, Htra3, Hypk, Idh3g, Ier2, Ifrd1, Igfbp5, Inha, Isyna1, Itga7, Itgb1bp2, Jun, Kank1, Kcna2, Kgd4, Klf6, Lamb1, Lamtor2, Laptm4b, Ldhal1, Ldhb,
Lgals1, Lhfpl6, Lmod2, Lsm14a, Ltv1, Luc7l2, Lypla1, Marchf6, Marcks, Mcee, Mdh1, Mdh2, Med1, Mef2a, Micos10, Miga2, Mlip, Mmp15, Mmp2, Mrpl28, Mrpl42, Mrps30, Mrps35, Myadm, Myh11,
Nap1l4, Ndufa10l1, Ndufa5, Ndufaf8, Ndufb11, Ndufb7, Ndufb8, Ndufs2, Nfib, Nid2, Nme2, Nrep, Nudt4, Oas1b, Ostf1, Pabir1, Pacsin2, Palm2akap2, Park7, Pcbp1, Pcdh19, Pdk4, Pdlim1, Pdlim3, Penk,
Pgam1, Pkdcc, Pkig, Pkp2, Plbd1, Pmvk, Pnrc1, Podxl, Popdc2, Ppp1r14c, Ppp1r3c, Ppp2cb, Prp2, Prph, Psma4, Psmc2, Ptp4a3, Ptpn11, Pxdn, Rarres2, Rbm8a, Rbpms, Rbpms2, Rd3l, Rgs2,
Rgs5, Rhoc, Rnase4, Rnf10, Rnpep, Rpl12, Rpl23, Rpl29, Rpl32, Rpl35a, Rps11, Rps17, Rps19, Rps3a, Rps6, Rrad, Rraga, RT1-Da, Rtl8a, S100a16, Scp2, Sdhb, Sh3bgr, Sik1, Slc30a9,
Slc35f5, Slc38a2, Slc4a1ap, Smap2, Snrnp27, Sod2, Son, Sparcl1, Spink8, St3gal6, Stmn1, Sub1, Dst, Sypl1, Tagln, Tagln2, Tcf4, Tfrc, Tgm2, Tgoln2, Thap3, Tigar, Tle5, Tmcc2, Tmed9,
Tmem126a, Tmem41a, Tmem65, Tmpo, Tnfsf12, Tnks2, Tnni3, Tns1, Tpm2, Tppp3, Trappc2, Trim2, Tspan3, Uba2, Ucp2, Uqcc2, Uqcrc2, Uqcrh, Vdac3, Vegfa, Vim, Wtap, Xirp1, Ywhah, Zfand6,
Zfp36, Zfp36l1, Zfp638
